Organism: Homo sapiens
Source: Enrichr library LINCS L1000 Chem Pert
Set type: genes differentially expressed after treatment with a drug or compound
Resource: https://clue.io/

Up-regulated or higher (88):
ABHD6, ABI2, ALG8, APBA1, ARHGAP19, ATP6V0A1, ATP6V0E1, BCL6, C1QB, CCKAR, CCND2, CD163, CEP104, CEP76, CNPY3, CPD, CPSF4, CRBN, CREB1, CYP1A2, CYP2E1, DMWD, DNAH3, DUSP3, DYSF,
ERG, FBXO7, FERMT2, FGFR4, FMO5, HNRNPH2, IGFALS, IGHM, IMPG1, INF2, ING1, INTS9, IPO9, ITPR1, KATNA1, KAZALD1, KCNK5, KDELR2, KIAA0509, KLF2, KPNB1, LAMP2, LETM1, LGALS8, LIMK2,
LMCD1, MAN2B1, MAPK1IP1L, MARS1, MEAK7, MOG, MYCBP2, NABP1, NFYA, NPR2, NSDHL, OSBPL7, P2RY13, P2RY2, PARD3, PAX8, PIGH, PLCE1, PLSCR2, PNP, PPP1R14B, PPP2R5D, PRPF18, PSMD10, PTMA,
TBC1D1, TCP10L3, TCTN1, TIMM22, TIMP3, TM4SF1, TM6SF1, TRPM3, TXNRD1, VHL, WSB1, YME1L1, ZNF365

Down-regulated or lower (51):
ACSL5, ACYP2, ADCK2, AGBL5, AIMP2, AMPD1, ARFRP1, ARMH3, ATG3, ATXN7L1, BABAM2, BECN1, BHLHE40, BNC2, CACNB1, CCDC81, CCL18, CEP164, CHRNG, COL8A1, CPNE6, CPS1, CRISP1, CXCR3, DHRS2,
DNAAF2, DNPH1, DRD1, ERN1, ETS2, FAM120A, FAM131B, GABRA4, GATA3, GOLGB1, GRAMD1C, HCN2, HHEX, IGFBP2, LINC00588, OSGIN1, OXA1L, PDIA6, POU5F1P4, PPIG, PPP1R17, QTMAN, RIGI, RMC1, SOX4,
ZNF862

Gene set: CPC004 HCC515 24H-phenolphthalein-10.0
